Organism: Homo sapiens
Source: BioGRID ORCS
Library: Toronto Knockout version 3 (TKOv3) (CRISPRn, knockout, Cas9)
Format: Pool, negative selection
Genes scored: 18053
Analysis: BAGEL
Study: Feng X (2022), PMID 35559673

Hits (2186):
TRAIP INTS11 EIF3A BUB3 RAN SF3B3 POLR3H RPL8 RPL14 POP7 POLR2L POLR2H GPN3 PSMB7 PSMD14 ELL RPS11 KPNB1 RPLP0 SSU72 DBR1 POLR1B POLR2D NUP93 HSPA5
RRM1 POP5 PRPF38A CENATAC RPL12 ZNHIT2 RPP21 WDR33 PRMT5 PCBP1 LRR1 PRPF38B CDK1 RRP9 NUP50 EEF2 HSPA9 HNRNPK PSMG3 GRPEL1 UBE2M DAP3 TCP1 RANGAP1 MRPS14
RPSA CCT6A PPP4C DOLK LONP1 DDX55 RTCB WDR82 NXT1 CDCA8 SDE2 SS18L2 VARS2 GUK1 COPA EIF3F ZNF407 NUDC CPSF1 TEFM SMU1 OIP5 PSMA5 WDR77 WDR1
PSMC6 POLR2F SYMPK RNMT PSMB2 SF3A2 EIF3B LSM2 CENPM GTF2A2 EIF2S1 INTS9 NOB1 CDC123 PSMB4 TPT1 DKC1 SLC7A6OS NOP16 MARS2 POLR2C PRPF8 RPS5 RPS3 UTP4
FTSJ3 GEMIN7 RBM25 CIAO2B DHDDS CCT2 NUP133 CSTF1 SAE1 RAD9A SRP14 SMC3 TLK2 SNRPD2 PSMA7 PSMA3 THOC3 ATP5F1B DHX33 PRMT1 NDUFA13 MRPL34 VARS1 RUVBL1 POLG2
RPL27A FBL ELOB POLR3B RPL38 ATP2A2 RPL10A RPL23 RACK1 RAD51D DUT EXOSC4 QRSL1 RCL1 NUDT21 ETF1 NUP153 PSMA6 NEDD1 PES1 RPL18 SRP19 IBA57 PSMA4 RAD21
PSMD2 NOP58 PMPCA NSMCE3 MRPL57 TBCB RPS2 CPSF4 EIF3E ALG1 CACTIN CCT3 PPP1R8 ISG20L2 SNRPA1 NLE1 DRD5 MAD2L2 TBCA SF3B1 WDR74 DDX51 UTP6 TFB2M NOL6
MTG2 GEMIN8 PSMB1 HINFP TXNL4A MED26 COX5A EIF3D EXOSC3 NOC4L PSMC5 RPL11 MRPS34 TONSL ATP5F1D SNRPB IMP3 RNGTT SF3A3 IMP4 DDX46 URB1 CHORDC1 PLK1 HEATR1
WDR43 ACTR2 VPS28 XPO1 EIF4A3 MIS18BP1 YARS1 EIF3J MTPAP EIF3G RAE1 VMP1 MRPL53 DHPS ALG2 PARS2 LSG1 XRCC3 WDR12 THAP1 RPS19BP1 NAA25 MRPL28 CENPW DHX15
MPHOSPH10 PHB2 COPB1 DHX9 SUPT6H EIF4A1 GARS1 CCT5 TUBGCP4 MED14 CLNS1A NUTF2 VPS29 FARSA SF3B4 SBDS NAA50 RBM17 RAC1 CDC6 GET1 LSM3 CCT4 RAD51 RARS2
TRAPPC1 MRPL33 GPN2 RPS9 DYNC1I2 GTPBP4 POLR3C MTOR CDK9 DHX37 UTP3 ATP5F1A PCNA POLRMT NHP2 MRPS12 SEM1 SMC4 IPO7 RRN3 CENPC AFG2B RFC5 TRAPPC11 CFAP298
TSR1 MRPL44 NAE1 RPL3 AARS1 UTP20 TIMM44 IGF1R NXF1 ACTR3 WDR18 IPO13 LCN15 POLD3 RPL36 SART3 ATP6V0C MED30 JUN LAGE3 HYPK SF3B5 BUD31 THOC7 DDX11
SAP18 OGT HNRNPL RPN1 ACTR1A EIF2B5 TIMELESS TRMT5 SARS1 NUP62 GINS2 DDX39B UQCRFS1 NCBP2 TEX10 YJU2 CDC5L LSM6 EFTUD2 EIF2B1 MRPL15 RPL18A ELP5 CENPN LSM7
ATP5PO YY1 RNF168 RABGGTB YTHDC1 NVL NSF SPOUT1 STRAP LTO1 SNW1 MED18 GLRX5 ALDOA CDC37 PDAP1 RBBP4 SNUPN RNF8 CCT8 AAMP TAF13 CSNK2B SLC35B1 MST1
VPS35 WEE1 CDC45 HEMK2 HNRNPU SEC61A1 NGDN DDOST RPL30 DDX3X DPAGT1 UTP23 CHTF8 RIC8A CDK7 CDT1 RPS23 CUL1 EXOSC2 CDCA5 DIS3 ARCN1 CRCP SACM1L ELP6
NUP85 SNRNP200 NUP58 GPN1 NAA38 FARSB EXOSC5 MASTL TIMM10 UBE2I WBP11 MRPS18C NDUFB10 POLR1A RACGAP1 NARS1 SNRNP27 TARDBP NUP98 NUP155 HUS1 BANF1 EXOSC7 HIRA TSEN54
NUP88 TRAPPC4 DDX49 POLR2G CTDNEP1 MRPL38 IARS1 PFDN2 PSMD7 ERH POLE2 RIOK2 RPAP1 EIF1AX CNOT3 SF1 PSMD3 DRAP1 FEN1 MFN2 HAUS3 SPEN GNB1L ILF2 SNU13
CHCHD4 TSFM RPL7 COPB2 FXN SKA1 HDAC3 TOMM40 TOMM22 MRPL13 PRPF3 RUVBL2 ACTR10 ERCC2 ABCE1 RMP24 DDX52 CCT7 TWNK WDR24 CCNK NCAPD2 NIP7 GMPPB GTF2A1
NUP205 ARMC7 THG1L EIF3M PSMG1 FARS2 AQR ERCC3 DDX59 KIN PREB BAP1 POLR2I SNRPD1 PTPA PELP1 DDX21 RPL31 ESPL1 PSMB3 MOCS3 CDC7 RRS1 DEXI POLR1G
FAU ABT1 MED25 FBXO5 TBP SMNDC1 MYC PSMB5 MFAP1 EIF5B RRM2 RPS14 SEH1L SYS1 TAF12 MCM2 TICRR AURKAIP1 BUB1B TINF2 EIF3I ZNF622 USPL1 MRPL24 RAD51B
NUS1 RPA1 NOP2 SUPT16H NDUFS2 EAF1 POLR3A SRSF1 CSE1L DONSON CDIPT POLR3K DAD1 PSMA2 PKMYT1 ZNF574 RFC2 MRPL41 RFC4 ZNF207 NONO DDX24 ZSWIM8 CIAO3 PRPF4
MED11 MRPL45 QARS1 PDCD11 VCP GTPBP8 LMNB1 CCNA2 SSRP1 THOC2 PSMD11 MRPS11 TPR ALG13 DDX23 ZPR1 EEFSEC PPP2R1A WDR75 MAP2K7 RPLP2 MEPCE TUBGCP5 PCID2 CHERP
GEMIN5 SRP9 TOP2A ADSL RPS19 MTREX SETD1A POLD2 MRPS16 DGCR8 WAPL PUF60 CIAO1 MLST8 RPP30 MRPS24 DCTN5 COPE CMPK1 PCF11 MNAT1 DNM1L UBA3 ACTL6A ATP6V1A
RTEL1 NIPBL ANAPC2 RPL13A NUF2 TAF3 SAMM50 NUP54 SUPT5H KDM2A GNL3 SNAPC2 DCAF13 EIF2S3 STAG2 POLR2E NUP214 CDC27 PSMD12 NUP188 BRD8 EFL1 GTF2B MRM2 SDAD1
C1QBP INO80 ARF4 NAA20 MOB4 CHEK1 BYSL RPS18 ORC6 NAA10 PRPF31 RPL4 CENPT RBBP5 CDK11A RPL10 PPIL4 CCNC RPP40 ANAPC4 HAUS5 NRF1 LARP1 DIDO1 RTF2
OPA1 CDC16 GPS1 PTPMT1 TRMT61A TFAM TBCC CHAF1B RBX1 GET3 DNAAF10 EEF1G MRPL21 MCM3AP EIF4E TSEN2 CDC73 NPAT RPL34 RPL35A DNLZ LUC7L3 PSMD6 KTI12 NDUFA11
MRPS23 HYOU1 DARS1 KARS1 LARS2 PPP1R12A DHX8 CDC42 RPLP1 PSMC1 RMP64 WDR25 RAD1 SMC1A PABPN1 TRIT1 KNTC1 CTC1 PMPCB MRPL37 EXOSC8 FCGR1A TTC27 PLRG1 ARNT
DDX54 DTL DNAJC17 RFC3 RPS13 INTS8 SETD1B TPX2 TDP2 SRSF7 SEC61B KRR1 SKA3 RTF1 LYRM4 NDUFB11 NUP43 CHAF1A HNRNPH1 RBM39 TUBB DDB1 ARL2 PNPT1 CUL2
HAUS8 GPKOW ZZZ3 NCBP1 PNN GTF2E2 SRBD1 CDC23 PPP1CB MAU2 GEMIN2 LCN8 TTI2 LSM10 RPF1 UQCRC1 RHOA ATP6V1B2 SRSF3 SUPV3L1 SEC63 XRCC6 PAXIP1 TAF8 CEBPZ
PRPF40A DSCC1 ATP5PB RPP14 NELFA NOP9 PLK4 MRPL47 SHQ1 KPNA2 NOPCHAP1 NAT10 CPSF2 NSUN4 YRDC RAD17 SLC25A3 BUD23 GSPT1 EEF1A1 WDR5 MED6 COX11 NELFB KIF23
TAF5 PHAX ARPC4 RPL27 CCNH CYC1 TAF7 COA6 C19orf25 RPS25 ANAPC11 EFNA3 CTNNBL1 EIF4G1 UBA1 MED17 TUT1 EIF6 INTS4 RANBP1 INCENP DNAJA3 UBA2 ISCU NDOR1
KAT8 MIS18A RRP12 MCM5 U2AF2 COPS5 DDX10 MMS22L ZNHIT3 ARF1 NOL7 PISD ZBTB17 PRPF19 NUFIP1 WDR70 NSMCE1 SPC24 GEMIN4 CKAP5 METTL3 ELOF1 WARS2 HSCB BANP
NDC80 PDPK1 CCDC86 EIF5 NOL11 AFG3L2 AFG2A SAP30BP MTFMT ELP1 BTAF1 MRPS18B AKIRIN2 COX6B1 GFER RBM48 PPA1 MRPL11 AATF LTV1 RRP1 ARIH1 RANBP2 ABCF1 MRPS35
FAAP100 MBD6 SEPSECS MED15 ZBTB11 DCTN2 NOL10 CARS2 LARS1 CENPI NEDD8 NFS1 TMEM258 POLR2B FNTB RPS8 RPUSD4 RNF113A NOL9 BRCA2 PWP2 SNRPF DYNLRB1 TARS2 CDK12
MRPL14 UQCRH THOC6 GATB PSMD8 MRPL35 MED13L MSRB1 MED21 CINP OXA1L TUBG1 PLEKHG2 GAPDH RPL19 RPA3 EIF1AD SBNO1 VPS25 PAFAH1B1 AFDN RPP38 RPS29 RRP7A GTF3C3
GPR137C RPF2 FAM32A DARS2 GTF3C5 TSLIG1 TIPRL POLQ FANCA ALYREF TNPO1 ELP4 CTPS1 NDUFB7 ECD ELP3 MARS1 HAUS4 AASDHPPT TRIAP1 TIMM13 REXO1 C19orf53 TAF6 NDUFB8
APOLD1 AIFM1 MRPL2 ADAMTSL4-AS1 EXOSC6 TBCD TRIM37 POLR1C COX7C MIOS MRPL12 NDUFC1 RPL35 EIF2B3 MRPL4 PRP4K ZNF830 PTPN23 TTK SF3A1 NOP56 TUBGCP3 ATXN7L3 GLIS2 LRPPRC
COASY CMTR1 UBR5 PSMC4 NOP14 KPNA6 TLN1 TMEM161A TAF1C TSLIG3B MAP3K7 XRCC2 KIF11 MRPL22 MCRS1 TIMM22 PDRG1 OXCT2 RAD51C SRFBP1 COQ4 RPS16 RBBP6 OTUD5 ANKLE2
UBE2T GLE1 HSPA8 XPO5 SEC16A WDR62 CPSF6 BRK1 TEKT4 TEDC1 SNAPC4 ENO1 BRF1 COPS6 NUDT17 PSMA1 MALSU1 ZCCHC9 POLR2A GTPBP10 SARS2 RXFP4 UQCC2 RPN2 USE1
PRIM1 SNRNP40 INTS2 TYMS SON SRPRA BCL2L12 NSMCE4A PSMD4 CTCF MRPL3 WDHD1 UBR4 DOHH SPC25 BHLHA15 UROD PELO TEN1 GTF2H3 MEX3A RCC1 YAP1 SF3B2 LAMTOR5
TDG PSMD1 ATP5F1C LIN52 DDX41 MRPS21 PRUNE1 USP39 EIF2B4 PALB2 BCCIP RNPS1 MVB12A BCS1L XRN2 ANAPC5 SUPT4H1 PPP1R11 SPCS2 COA7 ARX INTS13 MRPS6 DMPK UTP11
RABGGTA RPL28 EAPP MZT1 RPA2 EWSR1 TAF1A SART1 TBCE TSR2 ENSA NDUFAF1 AURKB DR1 RCC1L MCMBP MRPL27 MRPL10 EIF3H ISCA1 INTS3 ERCC1 MED24 GZMM NRDE2
COX5B UBA52 HUWE1 FDXR LCN1 ITGB1 SMG5 SLC39A5 ITGAV CWC22 SUDS3 CNOT4 LCN10 ILK XRCC5 UPK3BL1 PIH1D1 MYO1H PI4KB MCM10 OSBP MCM6 PRR12 FAM89B PAF1
TOP3A SFR1 MED8 GOSR2 HSD17B10 CWC25 NDUFAB1 MRPS30 TEAD1 UPF2 SLC22A31 PDCD5 TIMM50 TAF10 SMS NDUFAF8 SRRM1 MSTO1 GTF2H1 DHFR GINS3 MAK16 PPP1R2 COX17 POLE
MRPL18 NCAPH MRPL17 EME2 RAD54L HSPA14 CPOX ATP6V1G1 PFN1 MOGS MED20 KIF18A PI4KA WDR46 HJURP MTG1 DDX56 HIGD2B MRPS18A ZNF285 MED12 NAPA RPS3A MRPS2 URB2
MRPL50 PSMC2 PDCD7 DPH3 ARID1A SUGT1 HARS2 RNPC3 TRMT112 DND1 L3MBTL2 RPL32 TELO2 GTF2F2 UTP14A TTC24 DDX6 RPL15 TIMM29 SNRPE SCNM1 TRNT1 NPLOC4 SCAF1 NFYC
TRAPPC3 MIPEP XTBD1 PNKP COQ2 XRCC1 MRPL48 TRIO WDR36 NSL1 NFU1 MRPL51 RHOT2 TAF11 PDE4DIP HAUS1 ORC1 MAP3K11 TRMT1 TRRAP RPS15A CHMP5 INTS5 HAUS6 FLYWCH1
U2AF1 COPS2 ERCC6L NAA15 LETM1 METTL1 ROMO1 TUFM PLEKHD1 SNIP1 PSTK NOL12 LYPLA2 DNAJA4 PIGM ABCC6 DMAC2 SKA2 NAA30 BRF2 RFT1 RIOK1 NDE1 SEPHS1 CHCHD1
TIMM23 CLCC1 IGFALS CARD9 CA11 TFB1M PFKM KIAA2013 FBXW5 SOAT2 INAFM1 G6PD CSK PTCD3 JMJD6 PPIH SPCS3 TIMMDC1 UBL5 DCTN3 RPTOR TRMT6 POLR1H TOE1 KAT2A
MLF2 MAT2A NFE2L3 MAD2L1 VHL PFDN6 CLASRP DCTN6 NDUFB4 NOC2L MRPL54 SCO2 USP1 KDELR1 GRWD1 VDAC2 CRAMP1 TUBE1 GATC KPNA1 MCM4 FBRS FANCF EXOSC10 NCKAP1
HNRNPF SAMD4B NOM1 TMCO6 FKRP CSPG4 MINDY1 RERE NDUFAF3 NUMBL ZWINT VPS13D SETD2 FAM106A GATAD2A RNASEH1 CENPA TTC1 CENPK YKT6 DDN TAB1 MEF2B HGS RPL5
PPIL2 THOC5 WNT1 ANAPC1 HAPLN2 TSLIG3C BRIP1 OTOP1 PIGH ZFC3H1 EIF5AL1 LSM11 ATL2 SUGP1 GPATCH1 DPY30 PARD6B NUBP1 TAF9B SRSF11 DPH7 LSM5 DDX47 NDUFV2 UBAP2L
NME6 AURKA POFUT4 TXN2 ZNHIT6 FKBP8 COMMD2 NKAPD1 ZC3H7A SINHCAF COX10 MRPL42 ELAC2 WHAMM DBP SRP68 HJV LIN28B UAP1L1 TJP3 PMF1 ZC3HC1 ZFX CDC40 H1-4
WARS1 UQCRC2 NDUFB9 NAB2 HSPA6 COPS8 SOD1 CLIC3 SRRT FCF1 GTPBP3 AHR COX6B2 LMNA XAB2 USP5 DPH5 ORC2 CDC20 STT3B ACKR5 ELP2 FOSB FDX2 NOC3L
MRPL43 SFSWAP CELF5 BAG6 TSEN34 OTUD4 ETFBKMT SNRNP70 PAK1IP1 GAL PRDX2 CFAP410 PLA2G12A WBP1 SUCO RNASEK INTS1 B3GNT3 TYRO3 PKM MORN3 SERPINB6 ARGLU1 HPN SDHA
NXPH4 PPP1R15B EIF4B MUC1 UTP15 EXOC3 DNAJC11 AKT1S1 TMEM151A C8G NCSTN GRSF1 NACC2 USP10 IPO9 MATK PRSS27 ZCRB1 NGRN CHMP4B YBEY SASS6 ACAD9 NAA40 RPL37A
TPI1 SARNP TMED2 STAMBP HECTD1 DBF4 LINC02875 FANCD2 COG8 CPSF3 KRTCAP2 FANCM EIF1 RADX PRORP PAXBP1 HIGD2A SPSB3 KIAA1143 NARS2 STAC3 KANSL1 CALML6 GLTP GNL2
ATP6V1D SEMA4A SURF2 VOPP1 ENTR1 C6orf136 INTS15 REV3L WDR83 BOP1 CCDC17 COMMD3 DMAP1 CIAPIN1 ARFRP1 CTR9 CHD1 KLF16 KNL1 SLBP YTHDF2 RPL7A PSMC3 SYT11 PSMG4
MRPS10 BABAM1 PPWD1 ISCA2 WDR3 RMI1 SSR2 PFDN1 CHMP2A PYM1 ELL2 TOR1AIP1 HEXIM1 POU2F2 SMARCA4 CARS1 RABL6 HOXC10 EIF2B2 COX15 RANBP9 INHBE RPL13 SCFD1 HIGD1B
SLC34A3 AFF4 SPDL1 TEDC2 CASC3 MRPL39 CARM1 COL1A1 TAF4 DDX1 YARS2 MED10 NSD1 HCN2 VHLL RPE ASH2L EXOSC9 PNO1 METTL16 COA5 CDC26 INTS6 NACA NDUFA6
GTF2H4 SRPRB SLC8A2 FAM220A SLC12A7 BORCS8 XPOT NANOS2 TANGO6 CCDC124 PGAM5 ZNF580 AGAP2 MRPS26 USP48 ZMYND19 PDE12 ACTR8 KLHDC3 CSTF3 QRICH1 CRNKL1 NUDT4 MED7 DNA2
STAT5A MRPS22 NOLC1 C2CD4D BAK1 PHF2 YAE1 NUCLEOLIN DTYMK NDUFS1 PGK1 SNRPD3 NDUFB2 GPS2 SEC13 POLR3E NR2C2AP COMMD4 B3GAT3 PRRC2A GRB2 CREBBP GIPR ENTPD2 LARP4
RAB1B NEIL1 STARD7 C10orf53 ANKRD52 EMC1 SNAPC1 DYNC1H1 CRKL SIGLEC6 PSMG2 KIF22 TOMM20 MMS19 HSP90AB1 BORA GCN1 UBE2Q1 KRT82 TXN TACC3 BAZ1B RPRD1B SMG6 CCDC12
PDCL PSMB6 MXRA8 TBL3 PRELID1 ZWILCH BRIX1 USF2 HCN3 GTF3C1 FUT6 AQP5 HAGH PLEKHG4B COX14 BRCA1 EXOC4 UQCRB UNCX ATP5PD IL27RA LCN6 GADD45GIP1 PEX39 CEACAM1
RPAP2 LIAS GGPS1 SMARCB1 PAQR4 SP1 TOMM70 MTRF1L DNAJC8 SIPA1 TMEM242 UBE2O FFAR1 GTF2F1 PGD RPAP3 SPINDOC NCF1 OAS2 SHE MED27 CALR3 MECR TADA1 RAB11FIP3
MED16 NSRP1 ATR DDX20 FOXRED1 PRELID3B CD8B INPP5E MPP3 COX6A1P2 RBMX FBXL12 PLPPR3 CHST8 RICTOR MEMO1 IQGAP3 CTDP1 RTTN PIAS4 SENP6 C1orf56 KANSL2 HBZ RPIA
MRPL55 GLS2 ARPC2 KMT5A SRF VPS72 EARS2 FANCG XRN1 ATP6V1F SYVN1 TKT EIF2S2 EID2B DDX27 PIP4K2C DIPK1B C10orf105 HORMAD1 ESPN UBE2S MTX1 PSMD13 ZMAT5 PET117
MRPL9 RPS27 INO80B CUL3 GGN MYBBP1A NCAPG NDUFAF5 OXLD1 PTTG1 ALX3 IQCH BCAS2 PTBP1 PGS1 ILF3 DCAF7 AGO4 PARD3 STT3A MRPS31 BRI3 ERAL1 NCAPG2 NELFCD
COA3 MTIF2 NIT1 DROSHA ALG8 NOP53 DNTTIP2 PRCC KCNC4 PLOD1 SSR4 CTU2 MSX2 FAM120A BICDL2 CAMSAP3 IGBP1 UTP25 ZC3H8 NDUFB5 DYRK1B DLST ADM5 EPS15L1 YWHAE
KHDC4 SNAPC3 POLA2 METTL14 SLC50A1 UBTF HROB ITGA10 RRP15 GBF1 SMARCD1 CYB561D1 RFWD3 SFPQ MBTD1 MTRFR SGO1 GIPC3 POLR3D RNASEH2A CDK2 SYT15 GNL3L CFL1 NSMCE2
NTHL1 LSR MIS12 PDCD2 LRRN4CL SSBP4 PDSS2 MICOS13 PKN2 GFI1B C9orf78 WNK1 TAF6L LCNL1 RPL41 STX18 IL12RB1 MDN1 RHOG ZSCAN10 GTF3C2 METTL17 TPSAB1 FTO WNT5B
JMJD8 COPZ1 MCM3 KXD1 SNF8 SLC25A26 NELFE MCM9 ANKRD49 RPL39 DICER1 ARID3B PABPC1 CELA1 NUP160 EP400P1 PNPLA7 CNPY2 RSU1 RBMS2 ZDHHC18 MED23 ATRIP NFATC2IP BRPF1
DPF1 VIRMA ROM1 EGFL7 ALG14 BEST4 ATP6V1E1 NDUFA10 PHC1 IMPDH2 GADD45B EXOSC1 NDUFS3 ATN1 RHBDF1 HS6ST1 TAMALIN RBM42 TRNAU1AP RAB13 IFT140 DDI2 GAR1 NECTIN4 C1D
PABPC4 SSR1 NUDT19 HCFC1R1 TUSC2 MAN1B1 ARF3 ATP5ME PARN NOTCH2NLA UBQLN4 SLU7 ZC3H18 BLM CACNA1B KIF20A CBLL1 U2SURP POLR1D ANXA9 CYP27B1 POLR1E KCNK16 ESS2 ASPSCR1
SMC5 MCPH1 ZKSCAN5 ZC3H11A VBP1 SPATA31J1 KCMF1 PPRC1 EMC7 ARHGDIA TUBD1 APOF LAS1L CDCA3 PDXDC1 ZC3H10 WDR73 ADAM15 ZBTB45 OTP GFM2 SHLD2 CD69 PA2G4 MON1A
PRLH NDUFS5 CAPZB PTGDR RPUSD3 NDC1 CACNB3 DNMT1 LPAR2 H1-2 TAGLN2 RXRA FAM230A NAF1 PAQR6 PTK2 NDUFA1 SSNA1 SOX10 LRRC73 GALNT6 EMC4 CPAMD8 FAAP24 MBD3
PDZK1 HSF1 EFNA4 CTDSP2 CHTF18 TMEM259 DIABLO ZNF595 URM1 DNASE1 ABHD17A DNAJB6 GON4L SEMA3G SMC2 TAMM41 TUBGCP2 DNASE2 C12orf56 GANAB PPM1J FXYD6 HOXC12 YPEL5 P2RX1
RBBP8 ZBTB2 ZNF213 STUB1 IFRD2 RPS6KB1 SP2 WDTC1 DNAJB1 NUBP2 NFE2 PLEKHM1 ARHGAP42 CIP2A EDC3 COG1 PHF12 TBKBP1 ZNF593 CALR CFAP20 TBC1D10B SNX17 WDR4 LTB4R2
ZNF101 COPS4 CAMSAP1 GTF3C4 DLL3 NAA35 CNBP DCST2 MYG1 MAPK8IP1 PGGT1B TTF2 AQP2 MAPT DSN1 ZGLP1 COPS3 ZW10 CHD4 UBAP1 NUMA1 RBM14 GID8 TMEM250 SPRTN
FBXL16 CATSPERZ MARCHF9 RSPH6A DPM2 ABHD11 B4GALNT1 HEBP1 MPRIP SLC35A1 STIP1 DECR2 NT5C1A POT1 SGF29 HACE1 MED31 FANCL S100A14 DCLRE1B HMGCS1 C12orf71 RNF4 DHX30 MEIOB
MCTP1 PAIP1 AMIGO2 PALM TRAPPC8 ZNF384 CORO1C PIM1 ZMYND10 TFAP4 VCF1 ANXA7 NAPG MRPL46 GABPA TM6SF2 SLC25A33 AVIL TP53BP2 PAICS USP15 ARRDC1 NOTUM HSD11B1L ZNF777
RBM8A PLEKHO1 LEMD2 SNRNP35 CFDP1 MEAF6 RBFA AHCTF1 NASP COX20 HARS1 GPI SOX18 SCYL1 PHPT1 NEFH SERBP1 KRI1 UBE2L3 MAD1L1 KBTBD2 C16orf89 CHMP1A ZNF205 ASF1B
LIN9 ZBTB12 ATP5MK TMEM167A FOXM1 KLF4 CHMP6 PDIA3 ZNF324B COQ5 UTP18 TRIM46 XYLT2 PSMF1 CFAP126 PMEL GJA8 PWP1 PPAT GCSH NEDD9 TPSD1 NPL GHDC CTBP2
POLR1F SOD2 DUS3L SYCE2 IKBKG DPP7 LIMS1 EXTL1 ZFR FMC1-LUC7L2 H2AZ1 ECHS1 STIL COL5A1 DEPDC1 TERF2 NOCT ANTXRL CEMP1 BRD2 SDHC CCDC137 RAB43 TNPO3 VPS52
TUBA1C ARPC3 IGF2BP1 POP1 NDUFA2 P2RX2 TTC4 IRGQ UBE2C HES3 SMARCA5 MAPK8IP3 GNA13 SLFNL1 PIERCE1 POLR2K DNAJC19 CIT ADCY6 RTN3 ACTA1 LRRC41 GPR19 KISS1R CCAR1
DHX38 PARL GPR137 HAP1 A2M MIB1 HSP90B1 TRAF7 INTS14 KREMEN2 TAF5L WDR87 MGRN1 MAP4K2 PRKRIP1 FECH CLDN6 SLC38A10 SLC2A14 MED4 ZNF367 FRAT1 SRP54 HIP1R NOL8
ALG11 UXT PPP1R1A ARHGEF17 PERM1 KMT5B ATP6V0B FURIN BPTF SH3GL1 IFT38 NUBPL CCDC22 LIN7C HNRNPA0 ANTKMT SRP72 REST DMRTB1 PDCL3 USP7 PRKAG1 PET100 MRGBP PCBP2
IST1 HIKESHI RBM33 TRUB2 OPRD1 YIPF2 TSEN15 SSR3 VWA7 MRM3 SKP2

Screen: Cell-essential genes in a PTEN1 KO mutant background in HEK293-A, Mutation: PTEN (ETG5728) KO
Authors screened for genes essential in a PTEN1 knock-out HEK293A cell line
Cells: HEK293-A (Embryonic Kidney Cell Line)
Setup: Timecourse, 21 Days, Mutation: PTEN (ETG5728) KO
Phenotype: cell proliferation
